Organism: Homo sapiens
Source: Harmonizome dataset LINCS L1000 CMAP Signatures of Differentially Expressed Genes for Small Molecules
Set type: small molecule perturbation
Association: gene-small molecule associations by differential expression of gene following small molecule perturbation
Measurement: gene expression by L1000 assay

Increased expression (43):
- 1060P11.3
- ARL4C (ARF like GTPase 4C)
- CCND2 (cyclin D2)
- CD9 (CD9 molecule)
- CDC42 (cell division cycle 42)
- CDH1 (cadherin 1)
- CENPU (centromere protein U)
- CEP15 (centrosomal protein 15)
- CITED2 (Cbp/p300 interacting transactivator with ED-rich tail 2)
- COL4A5 (collagen type IV alpha 5 chain)
- COL4A6 (collagen type IV alpha 6 chain)
- CPA3 (carboxypeptidase A3)
- DES (desmin)
- DLK1 (delta like non-canonical Notch ligand 1)
- EREG (epiregulin)
- FGL2 (fibrinogen like 2)
- FRY (FRY microtubule binding protein)
- GULP1 (GULP PTB domain containing engulfment adaptor 1)
- H1-2 (H1.2 linker histone, cluster member)
- IGF2BP3 (insulin like growth factor 2 mRNA binding protein 3)
- IPO13 (importin 13)
- KRAS (KRas proto-oncogene, GTPase)
- KRT18 (keratin 18)
- LGR5 (leucine rich repeat containing G protein-coupled receptor 5)
- MEIS2 (Meis homeobox 2)
- NEB (nebulin)
- NIBAN1 (niban apoptosis regulator 1)
- NR1H2 (nuclear receptor subfamily 1 group H member 2)
- P3H2 (prolyl 3-hydroxylase 2)
- PLAAT4 (phospholipase A and acyltransferase 4)
- PLK2 (polo like kinase 2)
- PLS1 (plastin 1)
- RAB25 (RAB25, member RAS oncogene family)
- RTN2 (reticulon 2)
- SFRP1 (secreted frizzled related protein 1)
- TACSTD2 (tumor associated calcium signal transducer 2)
- TCF4 (transcription factor 4)
- TCF7L2 (transcription factor 7 like 2)
- TNFRSF21 (TNF receptor superfamily member 21)
- TPPP3 (tubulin polymerization promoting protein family member 3)
- UBE3B (ubiquitin protein ligase E3B)
- VTCN1 (V-set domain containing T cell activation inhibitor 1)
- WNT5A (Wnt family member 5A)

Decreased expression (49):
- APOE (apolipoprotein E)
- TIMP3 (TIMP metallopeptidase inhibitor 3)
- GNAS (GNAS complex locus)
- CA12 (carbonic anhydrase 12)
- CYTL1 (cytokine like 1)
- VAT1 (vesicle amine transport 1)
- TCN1 (transcobalamin 1)
- ALDOC (aldolase, fructose-bisphosphate C)
- FASN (fatty acid synthase)
- DLD (dihydrolipoamide dehydrogenase)
- FAM162A (family with sequence similarity 162 member A)
- CHI3L1 (chitinase 3 like 1)
- SLC16A3 (solute carrier family 16 member 3)
- SERPINF1 (serpin family F member 1)
- FABP5 (fatty acid binding protein 5)
- TAGLN (transgelin)
- CYP51A1 (cytochrome P450 family 51 subfamily A member 1)
- NR2F6 (nuclear receptor subfamily 2 group F member 6)
- CEBPA (CCAAT enhancer binding protein alpha)
- EBP (EBP cholestenol delta-isomerase)
- TSPAN3 (tetraspanin 3)
- SCD (stearoyl-CoA desaturase)
- ACLY (ATP citrate lyase)
- CRK (CRK proto-oncogene, adaptor protein)
- ACTA2 (actin alpha 2, smooth muscle)
- CCN2 (cellular communication network factor 2)
- QDPR (quinoid dihydropteridine reductase)
- BST2 (bone marrow stromal cell antigen 2)
- BAALC (BAALC binder of MAP3K1 and KLF4)
- ALDOA (aldolase, fructose-bisphosphate A)
- TIMP4 (TIMP metallopeptidase inhibitor 4)
- TF (transferrin)
- MARCKSL1 (MARCKS like 1)
- RBP4 (retinol binding protein 4)
- FABP7 (fatty acid binding protein 7)
- LPL (lipoprotein lipase)
- HSPD1 (heat shock protein family D (Hsp60) member 1)
- DUSP1 (dual specificity phosphatase 1)
- SRPX (sushi repeat containing protein X-linked)
- DLC1 (DLC1 Rho GTPase activating protein)
- RARRES1 (retinoic acid receptor responder 1)
- CD59 (CD59 molecule (CD59 blood group))
- POSTN (periostin)
- MYLK (myosin light chain kinase)
- DCN (decorin)
- LOX (lysyl oxidase)
- SLC1A1 (solute carrier family 1 member 1)
- S100B (S100 calcium binding protein B)
- FAH (fumarylacetoacetate hydrolase)

Gene set: BRD-K09602097_-666_ASC_24.0_h_10.0_um
